# BB-74-RX30_10uM

Organism: Homo sapiens
Source: Harmonizome dataset NIBR DRUG-seq U2OS MoA Box Gene Expression Profiles
Set type: drug perturbation
Association: gene-drug perturbation associations by differential expression of gene following drug perturbation
Measurement: gene expression by RNA-seq

Dose=10uM, N-[(5S)-6-[(2S)-2-[5-(4-fluorobenzoyl)pyridin-3-yl]pyrrolidin-1-yl]-5-[[(2S)-2-(methylamino)propanoyl]amino]-6-oxohexyl]-4-[4-[[(5S)-6-[(2S)-2-[5-(4-fluorobenzoyl)pyridin-3-yl]pyrrolidin-1-yl]-5-[[(2S)-2-(methylamino)propanoyl]amino]-6-oxohexyl]carbamoyl]phenyl]benzamide, Inhibitor of Apoptosis Proteins (IAP) Inhibitors targeting BIRC2 (Novartis, 53353531)

Increased expression (69):
PFN1 SNRPB TRAF1 TRIM47 SRMS HMGA1 PLEC ADRM1 SELENOM EIF5AL1 BOP1 TIMP1 LSM7 RHOG RPS5 MT2A PDLIM4 KRT17 CST3 TUBB IL23A RPS15 MAPK12 MRPL4 SAA2
PPDPF FEV GAPDH IPO4 CDC20 RPL37A NHP2 BUD31 EIF4EBP1 PPP4C MMP9 COX8A EIF3B TMEM9 TGM4 CCT7 POLR2I HSP90AB1 RNF145 DDX56 CAVIN1 AP2S1 IL4I1 SDC4 ATG4B
NME1 CLUH INSL4 ADGRE1 LINC02762 PFDN2 SEC61A1 MYBL2 YDJC SLC1A5 GRINA FARSA IL27RA PSMB6 RUVBL1 TINAGL1 SSNA1 FAM110A SNRPA

Decreased expression (365):
RPS12, TMSB4X, TPM1, CLPTM1L, REPIN1, RPS8, RPS17, STMN1, SRGAP2, CBR1, CRYAB, S100A10, CCDC80, BRD7, PFDN5, AHNAK2, RPL27A, ID1, GNAS, RPS20, CFH, PINK1, CHMP1B, RPL13A, UBE2A,
NPC2, OLA1, DYNLL1, GPRC5A, CLU, IDH2, RPL10A, CIAO2A, LDLRAP1, MED29, RNF26, EEF1A1, RPS23, RHOB, RPL3, PSMB1, MAGED1, DSN1, DHRS2, SLC35D2, CRELD2, ADGRG1, PRAME, RPL36AL, PAGE2B,
AMOTL1, SUCLG1, EEF1D, ASH2L, RPL12, RPL34, HERC2, RPSA, NBEAL1, IFT57, DBI, RSAD1, DDX5, KNOP1, TPT1, AKT3, LYPD1, TGFBI, RPS27A, PAPOLA, TUSC1, EDEM1, ZBED11, F2R, ACTG1,
TIMP3, MED14, FTH1, RPS3A, SLC8B1, TMEM41B, ARL4C, MAP1LC3B, NDUFS4, NPEPPS, PBRM1, RPTOR, OCEL1, ZWINT, PTP4A3, CPNE2, COMMD6, SERPINE1, S100A2, GSN, SLIRP, HNRNPDL, LRRC37B, GADD45B, SOX12,
RPS4X, CKLF, PRPSAP1, SNAPIN, NNMT, GOLGB1, CEP131, ID3, JPT1, SERF1A, COA3, ANXA7, GSTO2, SRSF3, DALRD3, TSC22D1, SLC6A4, UBE4B, MDP1, UGDH, FAM168A, SDK1, MLLT1, CXCL14, APPBP2,
PCLAF, VPS39, TP53INP2, CPSF7, SH3BP5, TMEM106B, NEURL1B, TYMS, SKP1, HTRA2, LMCD1, CD46, CDKN3, RRM2, TCEAL4, GOLM1, HMGB2, TBC1D5, FOLR2, CUX1, COPZ2, CDC42BPA, CD164, SUN3, HMGCL,
DAGLB, RPS18, ATP5MG, FKBP1B, TBC1D7, COX14, COMMD3-BMI1, HBP1, ARGLU1, PTGES2, SRSF2, TWSG1, PBK, IDI1, PLAGL2, DCTN4, CBFB, MAP3K7CL, B4GALT5, TMEM219, MRPL17, HCFC1R1, COL12A1, ACP6, KRT10,
COQ5, NDUFC1, PRPF40A, DHRS7, RPL4, ZNF655, KIAA1671, RSL24D1, GYS1, USP28, SYPL1, VAMP7, ALPP, PSORS1C1, FRMD8, WBP11, BLCAP, SLC35E2B, RPS19, SCX, SPARC, CNIH1, CPA4, DHX40, EIF1,
PDIA6, CTPS1, ARPC1A, MRPL51, GOLT1A, ATP5MC3, CDH2, PPCS, PKN1, TAF9, BECN1, GLS2, SURF2, TOMM7, SRP19, CHCHD1, MAGEA12, RPL9, PRDX3, LEPROT, TNRC18, NDUFB3, HTATIP2, RPS16, ZKSCAN2,
CD9, RELL1, PROCR, EMC4, GLI2, PSMD14, HSPB1, FSTL1, CLIC3, NMRK1, MED13, UBQLN1, PIP4K2B, HMGCR, NDN, HMOX1, ATPAF1, TPRA1, ANO2, TSPAN9, ZNF410, UBE2J1, DNAL4, RPL30, B2M,
ZCRB1, EIF4EBP2, MRPL13, UROD, ACKR3, GTF2H5, MED4, SPRYD4, DNAJB2, IRS1, MLH1, COPS4, UQCRB, LAP3, DNAJC25-GNG10, PRKCA, RNF135, RHOQ, PDPN, ATP5IF1, FAM3A, MYCBP2, PEX2, RPL27, PSMA7,
SSC4D, MRPS6, LAMTOR5, RPLP0, PPCDC, ZNF33B, PDLIM1, DAZAP2, LDHB, AKAP9, TUSC3, IER3IP1, TIA1, TSPAN31, IFT46, WNT11, MRPL35, STAT2, UQCC2, ATRAID, ZNF71, SMC1A, MB21D2, CDC25C, MAP3K3,
AOPEP, GTF3C2, SS18, IGFBP5, NR2C2, USP1, RPL11, TMED10, ANXA3, MED19, MTSS2, NACA2, GABARAPL2, IDH1, NCAPG, ATP6AP1, AVPI1, RNF4, CTSA, KDELR2, CHCHD2, CLCN7, NUDT22, CDKN2D, RPL23,
HLA-B, BLOC1S2, ZMIZ1, ORC6, MRFAP1L1, KCNK1, LRRFIP1, AJUBA, ITSN1, RPL26, PIGC, SDR39U1, SEC61B, TMEM256, HAPLN1, SMCHD1, MIURF, UBE2D2, OGFRL1, ENO3, SIX5, FBXO9, TMX1, SUB1, USP32,
SNX1, ACSL3, RHOBTB3, CKS2, PLIN4, SPTLC1, ATP6AP2, FOXS1, RBM17, SMIM29, UQCRQ, CDCA2, PNMA1, PPP3CA, USO1

Link: https://pubchem.ncbi.nlm.nih.gov/compound/53353531
